# Increased/decreased resistance to virus in Vero-E6|VERO C1008, Virus: MERS-CoV T1015N 0.1 MOI

Organism: Chlorocebus sabaeus
Source: BioGRID ORCS
Library: CRISPRn subpool library (CP1564) (Wilen, 2020) (CRISPRn, knockout, Cas9-v2)
Format: Pool, positive and negative selection
Genes scored: 729
Analysis: Delta Z scores
Hit criterion: Score.1 (Z-score) > 2.17 OR Score.1 (Z-score) < -2.17
Study: Wei J (2020), PMID 33147444

The viral screen identified genes that confer resistance (pro-viral) or sensitization (anti-viral) when targeted by sgRNAs, with a minimum FDR of 0.03 for non-targeting controls. These are indicated by a positive Z-score for enrichment (pro-viral genes knocked out) or depletion (anti-viral genes knocked out), respectively.

Hits (291):
DPP4, CTSL, ARID1A, KMT2D, ELOA, KDM6A, PCBD1, SMARCC1, SMARCB1, EP300, DPF2, SIAH1, DYRK1A, ZC3H15, CREBBP, HNRNPA2B1, SMARCE1, SMARCD1, SPTY2D1, SMARCA4, SMARCD2, BCORL1, RBM10, SUV39H2, DDX1,
CHD7, SENP8, ZNF628, SIK1B, SIK1, CRB3, SRRD, INACTIVE_4T_14, INHBC, CUL1, LEFTY3, E2F5, ERCC2, ARHGAP17, INACTIVE_5T_11, MVB12A, MRPL22, RB1CC1, LOC103226979, CAD, PPIE, INACTIVE_4T_5, GTF2H2, DPM1, ACVR1C,
MED16, POTENTIALLY_ACTIVE_3, PPP2CA, H3-3B, MRPL3, BMPR1A, LAGE3, NDOR1, NO_SITE_16, POTENTIALLY_ACTIVE_2, ONE_INTERGENIC_SITE_40, BOD1L1, CBX8, TGFBR1, DERPC, MRPS7, E2F3, MMS19, PYCR2, USP34, RPIA, MRPL30, VPS72, DDX28, UROD,
IPO5, CAB39, RAD50, OTOL1, NARS2, TKT, NME6, PCOTHP1, NO_SITE_2, RANBP1, MRPL19, MRPL21, RPS21, PGM3, TSR3, SSBP1, GTF3C3, TOMM20, OSGEP, KEAP1, DDX42, INACTIVE_4T_4, LOC103246453, FARS2, H3-5,
ID1, YRDC, LAGE3P1, CTU1, DOLK, PGAP2, SMAD6, LDB1, GDF5, RBX1, EMSY, WRAP73, ANKRD49, ORC2, HIRA, PHIP, NSMCE1, ADSL, LOC112268131, NKRF, NO_SITE_7, ATRX, PPP4R1, WDR4, PPP1R8,
RARS2, INACTIVE_4T_10, MRPL37, ZNF250, XRCC2, DTYMK, DNAJC11, HYOU1, EMC2, MRPL38, MRPL16, VPS13D, XPO5, ASB7, MNAT1, INACTIVE_4T_6, ZBTB14, TARDBPP2, PPIL1, TIMM10, CCNH, EIF3D, SARS2, CCNL1, MRPL34,
RMI1, VTA1, ERCC3, PPA1, TSEN15, TARDBP, RPEL1, AAGAB, ELP1, TUBE1, LOC643387, INTS10, POTENTIALLY_ACTIVE_4, CTU2, LOC103247084, POP5, MRPL13, SMAD4, TPI1, TFDP1, INACTIVE_4T_12, RNASEH2B, URM1, GEMIN8, FEN1,
PIGX, HSD17B10, MOCS3, ORC5, ORC3, HSCB, RPS6KB1, NO_SITE_11, KDM3B, MRPS33, PIAS1, CTCF, TFRC, HARS2, DPAGT1, ACTR6, VRK1, GMPS, TEDC1, SRSF7, BIRC6, EIF2AK4, ELP3, RPUSD4, DSCC1,
DOHH, ELL, UBXN7, MRPL47, PIGC, MVD, TRMT6, ELP2, IDI1P1, VARS2, ELP6, HSPA14, MRPS6, PDCL3, AASDHPPT, GATB, TAF13, TRAF3, FNTB, RPE, BCOR, RTF2, ITGAV, DARS2, POLR1E,
PDCL3P5, TWNK, GLMN, SETDB1, DNLZ, LOC103230584, LARS2, PFDN5, XRCC3, WRAP53, MRPS25, MATR3, STN1, E2F4, CHURC1-FNTB, MRPS12, MRPL57, PIGV, VEZT, MRPS34, SMAD7, IDI1, PPP2R1A, PYROXD1, PARS2,
NMT1, TUFM, AARS2, MRPS18A, GTF3C4, PIGH, GGPS1, TSLIG1, STK11, PSME3, KDM8, KAT14, METTL16, GEMIN2, MRPL2, SP1, MYC, ADAT3, SMARCA5, YARS2, NXT1, PIGA, NSMCE4A, KDM1A, FH,
PIGP, MRPS30, RCOR1, TRMT61A, ZMYM2, BPTF, EARS2, PIGO, SLC25A26, ILK, HEMK2, SNRNP40, DAZAP2, FDXR, PIGB, NUDCD3

Cells: Vero-E6|VERO C1008 (African green monkey kidney cell line)
Setup: Virus Exposure, 7 Days, Virus: MERS-CoV T1015N 0.1 MOI
Phenotype: response to virus
